# PNU-74654

Organism: Homo sapiens
Source: Enrichr library LINCS L1000 Chem Pert Consensus Sigs
Set type: genes differentially expressed after treatment with a drug or compound
Resource: https://maayanlab.cloud/sigcom-lincs/#/Download

Up-regulated or higher (241):
EIF4EBP1, PLAU, PACSIN2, RGS1, PTGES2, CA2, SMAGP, SLC25A11, HK2, JCHAIN, EIF2S2, BLNK, PLPP2, HAMP, HLA-DMB, FKBP4, GALE, FTH1, PLK2, PYCR1, ABCG1, HERPUD1, ACSL5, GSAP, CXCL9,
PHGDH, EVI2A, PROCR, PCBP4, DNAJA3, FLOT1, ATN1, FKBP11, C1QB, PMP22, SPAG7, RABGAP1L, NETO2, SHTN1, AKR1B1, LAMA5, KCNN4, KLHL9, SOCS2, P2RY14, IGFBP2, BCL7B, ACTN1, IGFBP4, SEL1L3,
TGFA, CXCL13, SPINT1, KEAP1, MPRIP, SYNGR3, MLPH, EIF1AY, ALDH2, PFKL, SHMT2, STAT6, GZMA, ENPP2, CCR5, PFKP, GDF15, STC2, ARHGEF2, PLAC8, ETHE1, ACTG2, RUBCNL, TRIP6, PROM1,
PTP4A1, PDE9A, KDM5D, NUDCD3, IRF8, MB, FKBP10, HOXB2, FXYD5, CTSB, CBR3, XBP1, GPX3, ABCA2, GUCA2A, INHBB, ID1, FHL2, LILRA4, UBE2L6, RGS10, LTBP3, DDIT3, ICAM1, LITAF,
TRAF5, HOOK2, WDR41, COL9A3, TBCB, ADGRE5, ZG16, GNG12, TMEM158, EGLN3, WIF1, KCNJ2, PLXND1, SLC7A1, RCAN2, FSCN1, PLBD1, HSPB1, SPATS2L, SLC29A1, RAB20, RBPJ, CLDN3, MT1E, MS4A12,
OLFML2A, GBP2, KRT8, PFN2, JUN, ADAMDEC1, KRT18, POU2AF1, CDC20, APOBEC3B, ALOX5, OGFOD3, SFXN3, HOXB6, PRAME, MT1G, DNAJB2, CBS, VAMP8, COL2A1, GALNT12, ASL, SPINT2, ENTPD1, GRIA2,
TIMELESS, RTN1, AUTS2, LOXL2, TGFBI, RPS4Y1, TSC22D1, STAMBP, PLK1, IDO1, LIMA1, SDC4, LDOC1, CLDN4, MT1M, VOPP1, PCK2, PDLIM7, HMOX1, IL15RA, CAPG, POSTN, CA12, MDK, PTPN12,
IFI35, CHP1, DNMT3B, MAN1C1, MICALL1, RASA1, UCK2, GSTO1, MET, HOXB7, CD9, MPST, ANK3, ASNS, JMJD6, PDLIM4, TSPO, WDR13, ZDHHC4, NFE2L3, NUPR1, MGLL, POLR2I, ADAM19, ECI2,
SLC38A1, SELENBP1, CA11, PLAUR, PTMS, PLXNB2, GPRC5A, C1QA, PMM2, PXN, PCGF2, SORBS3, SLC20A1, LY6E, PPIE, MT1F, P2RX4, ITGA5, CDK18, PTK2, ACADVL, VCAM1, HMGCS2, ITGA3, RPL10,
WSB1, RHOF, ACTN4, CCNB1IP1, CTNND1, NNMT, MAP7, TRIB3, TCF4, HPCAL1, PSMB9, TNIP1, BIN1, PKM, PARP12, DDIT4

Down-regulated or lower (247):
ACAT2, ACBD3, ACSL3, ADA2, ADH1B, AHR, AKIRIN1, AKR1C1, AKR1C2, AKR1C3, ALDH1A2, AMACR, ANKRD11, ANOS1, ANXA1, AOX1, AREG, ARHGEF3, ARMCX1, ASAH1, ASCL1, ASNSD1, ATAD2, ATF5, ATP6V1G1,
AVIL, BAMBI, BEX1, BRD2, C7, CALCA, CALD1, CCDC47, CD46, CD52, CD99, CDC25A, CDH11, CDH2, CEBPD, CEMIP2, CES1, CHSY1, CIAPIN1, CLEC2B, CLINT1, CNOT4, COX6C, CSRP2, CST1,
CTR9, CUL3, CYP1B1, CYP2E1, CYP51A1, DAPK1, DBI, DCN, DHCR24, DHCR7, DPYD, DYRK3, E2F2, EDNRB, EGR2, EGR3, EMP2, ENY2, ERG28, F2R, FADS1, FADS2, FAM53C, FASTKD5, FDFT1,
FDPS, FGFBP1, FLRT3, FNBP1, FOS, FZD7, GAS1, GATA6, GATM, GEM, GPNMB, GREB1, GSPT2, GSTM3, GTF2B, HECA, HMGCR, HMGCS1, HNRNPH2, HNRNPK, HTR2B, ID2, ID4, IDH1, IDI1,
IFI16, IL13RA2, IL1RN, IL33, INSIG1, IPO5, IRS2, ITM2A, JAK1, KCTD12, KHDC4, KLF10, KLF2, KLK10, KLK11, KLK8, KRT14, LDLR, LEF1, LEMD3, LEPR, LGR4, LIPG, LPIN1, LSS,
LYPD1, MAFB, MARCKS, MATN2, MEIS2, MERTK, MEX3C, MMP10, MMP3, MN1, MOAP1, MSH6, MSMO1, NAT1, NEFH, NID1, NME5, NPC1, NR4A1, NR4A2, NRBF2, NSDHL, ODAM, OGN, OLFM1,
PABPC4, PAGE4, PAH, PANK3, PCP4, PCYOX1, PDZK1, PEG3, PELI1, PID1, PIK3C2A, PLSCR4, PNPLA3, POLR2K, PRPF40A, PTHLH, RAB9A, RABGGTB, RAP2C, RBBP6, RBP1, RDH11, RDH14, REG3A, RFK,
RIDA, RNF103, RNF128, RNF139, RNF38, RNF4, RNF6, ROBO1, RP2, RSRP1, S100A7, S100A8, S100A9, SAR1A, SC5D, SCD, SCG2, SCGB1D2, SCGB2A2, SCML1, SCML2, SDHD, SERINC5, SERPINB2, SFRP4,
SGK1, SGMS1, SLC19A2, SLC25A44, SLC30A1, SLC6A14, SLC9A6, SLCO3A1, SMAD7, SMC1A, SNX1, SPARC, SPEN, SPINK1, SQLE, SYBU, TBX3, TCEAL2, TENT5A, TFF3, TFPI2, TGFBR3, THBS1, THBS2, TIMP3,
TIPARP, TKTL1, TM4SF4, TM7SF2, TMEM41B, TMEM70, TOPORS, TSPAN8, TSPYL5, TUBA1A, TXNDC9, UBE2A, UNC119B, WDR47, WT1, YTHDF1, YTHDF3, ZC3HAV1, ZFAND5, ZFP36L2, ZNF331, ZNF706
